Gene list: pergolide-7434
Species: Homo sapiens
Database: Harmonizome dataset CMAP Signatures of Differentially Expressed Genes for Small Molecules
Set type: small molecule perturbation
Association: gene-small molecule associations by differential expression of gene following small molecule perturbation
Measurement: gene expression by microarray

Increased expression (99):
- AAK1 (AP2 associated kinase 1)
- ABCD4 (ATP binding cassette subfamily D member 4)
- ACTR5 (actin related protein 5)
- ADD2 (adducin 2)
- AKAP11 (A-kinase anchoring protein 11)
- AKAP17A (A-kinase anchoring protein 17A)
- ANKZF1 (ankyrin repeat and zinc finger peptidyl tRNA hydrolase 1)
- APBB2 (amyloid beta precursor protein binding family B member 2)
- ARHGAP26 (Rho GTPase activating protein 26)
- ARNT (aryl hydrocarbon receptor nuclear translocator)
- ASPHD1 (aspartate beta-hydroxylase domain containing 1)
- ATF7IP (activating transcription factor 7 interacting protein)
- B4GALT4 (beta-1,4-galactosyltransferase 4)
- BICRAL (BICRA like chromatin remodeling complex associated protein)
- BTRC (beta-transducin repeat containing E3 ubiquitin protein ligase)
- CA11 (carbonic anhydrase 11 (inactive))
- CALCOCO1 (calcium binding and coiled-coil domain 1)
- CDK6 (cyclin dependent kinase 6)
- CHKB (choline kinase beta)
- CNGB3 (cyclic nucleotide gated channel subunit beta 3)
- DLGAP4 (DLG associated protein 4)
- DST (dystonin)
- DYNC2H1 (dynein cytoplasmic 2 heavy chain 1)
- EHBP1L1 (EH domain binding protein 1 like 1)
- EHD1 (EH domain containing 1)
- EIF4EBP2 (eukaryotic translation initiation factor 4E binding protein 2)
- ELN (elastin)
- ENGASE (endo-beta-N-acetylglucosaminidase)
- ESRRA (estrogen related receptor alpha)
- FLCN (folliculin)
- FLOT1 (flotillin 1)
- FLT4 (fms related receptor tyrosine kinase 4)
- GABPA (GA binding protein transcription factor subunit alpha)
- GIT2 (GIT ArfGAP 2)
- GRK2 (G protein-coupled receptor kinase 2)
- GSK3A (glycogen synthase kinase 3 alpha)
- INSR (insulin receptor)
- IRS2 (insulin receptor substrate 2)
- JAKMIP2 (janus kinase and microtubule interacting protein 2)
- KCNN4 (potassium calcium-activated channel subfamily N member 4)
- KIAA0930 (KIAA0930)
- KIF13B (kinesin family member 13B)
- KIF3C (kinesin family member 3C)
- KRT8 (keratin 8)
- LONP2 (lon peptidase 2, peroxisomal)
- LRRC14 (leucine rich repeat containing 14)
- MAPK14 (mitogen-activated protein kinase 14)
- MBD1 (methyl-CpG binding domain protein 1)
- MGAT2 (alpha-1,6-mannosyl-glycoprotein 2-beta-N-acetylglucosaminyltransferase)
- MTMR3 (myotubularin related protein 3)
- NACA2 (nascent polypeptide associated complex subunit alpha 2)
- NEBL (nebulette)
- NUMA1 (nuclear mitotic apparatus protein 1)
- OGFR (opioid growth factor receptor)
- OPA3 (outer mitochondrial membrane lipid metabolism regulator OPA3)
- OSGIN1 (oxidative stress induced growth inhibitor 1)
- PASK (PAS domain containing serine/threonine kinase)
- PDK1 (pyruvate dehydrogenase kinase 1)
- PDLIM7 (PDZ and LIM domain 7)
- PHC1 (polyhomeotic homolog 1)
- PHF20L1 (PHD finger protein 20 like 1)
- PHLDA1 (pleckstrin homology like domain family A member 1)
- PIM1 (Pim-1 proto-oncogene, serine/threonine kinase)
- PIP4K2B (phosphatidylinositol-5-phosphate 4-kinase type 2 beta)
- PLEKHA6 (pleckstrin homology domain containing A6)
- PLK4 (polo like kinase 4)
- PML (PML nuclear body scaffold)
- PPFIBP1 (PPFIB scaffold protein 1)
- PPIL2 (peptidylprolyl isomerase like 2)
- PRKCI (protein kinase C iota)
- RANBP1 (RAN binding protein 1)
- RBFOX2 (RNA binding fox-1 homolog 2)
- RBM5 (RNA binding motif protein 5)
- RNF19B (ring finger protein 19B)
- RPAIN (RPA interacting protein)
- RTL10 (retrotransposon Gag like 10)
- RTN2 (reticulon 2)
- SEMA3F (semaphorin 3F)
- SGK2 (serum/glucocorticoid regulated kinase 2)
- SIRT3 (sirtuin 3)
- SNCA (synuclein alpha)
- STARD5 (StAR related lipid transfer domain containing 5)
- STX7 (syntaxin 7)
- SUGP1 (SURP and G-patch domain containing 1)
- SYMPK (symplekin scaffold protein)
- SYT17 (synaptotagmin 17)
- TAF1 (TATA-box binding protein associated factor 1)
- TAF1C (TATA-box binding protein associated factor, RNA polymerase I subunit C)
- TBC1D22A (TBC1 domain family member 22A)
- TMC6 (transmembrane channel like 6)
- TMEM212 (transmembrane protein 212)
- TPP1 (tripeptidyl peptidase 1)
- TPRA1 (transmembrane protein adipocyte associated 1)
- TRIM52 (tripartite motif containing 52)
- TTC38 (tetratricopeptide repeat domain 38)
- USB1 (U6 snRNA biogenesis phosphodiesterase 1)
- VIPR2 (vasoactive intestinal peptide receptor 2)
- ZC3H7B (zinc finger CCCH-type containing 7B)
- ZNF134 (zinc finger protein 134)

Decreased expression (96):
GPRASP1, TRMU, LRRC49, FAM131A, IRAK4, SPIDR, CCDC9, SEZ6L2, GOLGA8B, EXD2, OR7E156P, COL9A2, ST3GAL5, PLCXD1, NUBPL, H2AC11, ZNF226, LOC202181, SLC20A2, FUT1, LINC00115, CARD8, ZNF8, APH1A, SCD5,
CTSV, MINDY3, FAM114A1, PYCR3, DDX31, C6orf47, TAF15, MECR, ATP8B2, ZNF7, ZNF212, TSPAN1, PAQR3, MBNL3, TFAP4, PARD6A, FBXW7, TRABD, PNPLA6, CROCCP2, ZBED1, WDCP, ERN2, THRAP3, IRX4,
POLR3D, PLD2, SNX15, FAM53B, SARS2, VSIG10, XPC, TUBA3C, GPRC5C, CLDN9, SPATA7, R3HCC1L, BBOF1, HOXC11, VASH2, TEAD3, FURIN, PLEK2, TPST1, LOC100287590, SCAMP5, CAPN15, ZNF428, TCTA, CCDC25,
CEMIP2, SLTM, CEP97, PLXNA3, SLC25A23, ANXA2P3, VWA1, AP4M1, CASP3, MACROH2A2, LCP1, CCS, BAX, SCHIP1, MAP1S, MYO1E, DYNC2LI1, CISH, ARMC6, SUN2, HOXC10
